LJP005 MCF10A 3H-CGP-60474-3.33
Homo sapiens, Enrichr library LINCS L1000 Chem Pert

Set type: genes differentially expressed after treatment with a drug or compound
Resource: https://clue.io/

Up-regulated or higher (35):
CADM1, COL11A1, COMP, CYFIP2, EEF1A2, GPI, GPRC5B, HERC6, IDH2, IFI6, IFITM1, ISG15, LONP2, MDFIC, MX1, NEAT1, NID2, NOTCH3, NREP, NUPR1, OSBPL9, PLCB4, PLS3, QPRT, RASGRP1,
RETREG1, RSAD2, RSRP1, SATB1, SCP2, SDC2, TYRP1, UCHL1, WIF1, ZSCAN18

Down-regulated or lower (73):
FOSL1, RPP38, NET1, B4GALT5, JMJD6, CDKN1B, HBEGF, NFIL3, DDIT4, MYC, HSPA6, ISG20L2, SPRY2, SIK1, RGS1, ZFP36L1, CDCA4, FHL2, DNAJB1, F3, DUSP6, MCL1, CHERP, MAFF, RGS2,
TNFRSF1A, TBP, PLK1, PHLDA1, CCNA2, AURKA, FASTKD5, HES1, IGFBP6, AQP3, CCNF, NFKBIA, KYNU, SOX9, SRGN, TIPARP, NRIP1, HSPA1A, COL4A6, DKK1, HMGB3, PHLDA2, KRT14, RBM15, SERPINE1,
PFKFB3, GEM, AREG, ID1, IER2, IER3, SGK1, CXCL8, JUNB, HOXA10, CEBPB, TMEM70, ADO, JADE2, TCIM, DUSP4, HOXA5, IER5, WEE1, ZFP36L2, S100A8, KRT15, CDC25A
